Organism: Homo sapiens
Source: Harmonizome dataset LINCS L1000 CMAP Signatures of Differentially Expressed Genes for Small Molecules
Set type: small molecule perturbation
Association: gene-small molecule associations by differential expression of gene following small molecule perturbation
Measurement: gene expression by L1000 assay

Increased expression (116):
- 1060P11.3
- ABHD4 (abhydrolase domain containing 4, N-acyl phospholipase B)
- APOD (apolipoprotein D)
- ARHGEF2 (Rho/Rac guanine nucleotide exchange factor 2)
- ATF3 (activating transcription factor 3)
- ATF4 (activating transcription factor 4)
- BHLHE40 (basic helix-loop-helix family member e40)
- BTG1 (BTG anti-proliferation factor 1)
- BTG2 (BTG anti-proliferation factor 2)
- CCNE2 (cyclin E2)
- CCNL1 (cyclin L1)
- CD34 (CD34 molecule)
- CD69 (CD69 molecule)
- CDKN1A (cyclin dependent kinase inhibitor 1A)
- CRISP3 (cysteine rich secretory protein 3)
- CRISPLD2 (cysteine rich secretory protein LCCL domain containing 2)
- CXCL13 (C-X-C motif chemokine ligand 13)
- CXCL2 (C-X-C motif chemokine ligand 2)
- CXCL8 (C-X-C motif chemokine ligand 8)
- DDIT3 (DNA damage inducible transcript 3)
- DDIT4 (DNA damage inducible transcript 4)
- DDX42 (DEAD-box helicase 42)
- DNAJB1 (DnaJ heat shock protein family (Hsp40) member B1)
- DNAJB9 (DnaJ heat shock protein family (Hsp40) member B9)
- DUSP1 (dual specificity phosphatase 1)
- DUSP2 (dual specificity phosphatase 2)
- DUSP5 (dual specificity phosphatase 5)
- EAPP (E2F associated phosphoprotein)
- EGR1 (early growth response 1)
- EGR2 (early growth response 2)
- EGR3 (early growth response 3)
- FOS (Fos proto-oncogene, AP-1 transcription factor subunit)
- FOSB (FosB proto-oncogene, AP-1 transcription factor subunit)
- FOSL2 (FOS like 2, AP-1 transcription factor subunit)
- FOXO3 (forkhead box O3)
- GADD45A (growth arrest and DNA damage inducible alpha)
- GADD45B (growth arrest and DNA damage inducible beta)
- GFOD1 (Gfo/Idh/MocA-like oxidoreductase domain containing 1)
- GPATCH8 (G-patch domain containing 8)
- GPRC5A (G protein-coupled receptor class C group 5 member A)
- GRB10 (growth factor receptor bound protein 10)
- HBEGF (heparin binding EGF like growth factor)
- HERPUD1 (homocysteine inducible ER protein with ubiquitin like domain 1)
- HES1 (hes family bHLH transcription factor 1)
- HMGCR (3-hydroxy-3-methylglutaryl-CoA reductase)
- HMGCS1 (3-hydroxy-3-methylglutaryl-CoA synthase 1)
- HMOX1 (heme oxygenase 1)
- HSPA1A (heat shock protein family A (Hsp70) member 1A)
- HSPA6 (heat shock protein family A (Hsp70) member 6)
- ICAM1 (intercellular adhesion molecule 1)
- IER2 (immediate early response 2)
- IER3 (immediate early response 3)
- IER5 (immediate early response 5)
- IGHM (immunoglobulin heavy constant mu)
- IGKV4-1 (immunoglobulin kappa variable 4-1)
- IGL (immunoglobulin lambda locus)
- IGLJ3 (immunoglobulin lambda joining 3)
- IGLV3-19 (immunoglobulin lambda variable 3-19)
- INSIG1 (insulin induced gene 1)
- ITM2A (integral membrane protein 2A)
- JARID2 (jumonji and AT-rich interaction domain containing 2)
- JMJD6 (jumonji domain containing 6, arginine demethylase and lysine hydroxylase)
- JUN (Jun proto-oncogene, AP-1 transcription factor subunit)
- JUNB (JunB proto-oncogene, AP-1 transcription factor subunit)
- KCNN4 (potassium calcium-activated channel subfamily N member 4)
- KIF14 (kinesin family member 14)
- KLF10 (KLF transcription factor 10)
- KLF2 (KLF transcription factor 2)
- KLF4 (KLF transcription factor 4)
- KLF6 (KLF transcription factor 6)
- KRT17 (keratin 17)
- LTF (lactotransferrin)
- MAFF (MAF bZIP transcription factor F)
- MCL1 (MCL1 apoptosis regulator, BCL2 family member)
- MICB (MHC class I polypeptide-related sequence B)
- MYC (MYC proto-oncogene, bHLH transcription factor)
- NFIL3 (nuclear factor, interleukin 3 regulated)
- NFKBIA (NFKB inhibitor alpha)
- NIBAN1 (niban apoptosis regulator 1)
- NR4A1 (nuclear receptor subfamily 4 group A member 1)
- NR4A2 (nuclear receptor subfamily 4 group A member 2)
- NRIP1 (nuclear receptor interacting protein 1)
- PER1 (period circadian regulator 1)
- PFKFB3 (6-phosphofructo-2-kinase/fructose-2,6-biphosphatase 3)
- PPARG (peroxisome proliferator activated receptor gamma)
- PPP1R15A (protein phosphatase 1 regulatory subunit 15A)
- PTGS2 (prostaglandin-endoperoxide synthase 2)
- RAB20 (RAB20, member RAS oncogene family)
- RGS1 (regulator of G protein signaling 1)
- RRAGD (Ras related GTP binding D)
- S100P (S100 calcium binding protein P)
- SERPINE1 (serpin family E member 1)
- SIK1 (salt inducible kinase 1)
- SLC20A1 (solute carrier family 20 member 1)
- SLC2A3 (solute carrier family 2 member 3)
- SLC37A4 (solute carrier family 37 member 4)
- SLC7A5 (solute carrier family 7 member 5)
- SMAD7 (SMAD family member 7)
- SOX9 (SRY-box transcription factor 9)
- SPEN (spen family transcriptional repressor)
- SRGN (serglycin)
- SRSF7 (serine and arginine rich splicing factor 7)
- SUV39H1 (SUV39H1 histone lysine methyltransferase)
- TAF1D (TATA-box binding protein associated factor, RNA polymerase I subunit D)
- TGM2 (transglutaminase 2)
- TMEM97 (transmembrane protein 97)
- TNFAIP3 (TNF alpha induced protein 3)
- TNFAIP6 (TNF alpha induced protein 6)
- TRIB3 (tribbles pseudokinase 3)
- TSC22D2 (TSC22 domain family member 2)
- TSC22D3 (TSC22 domain family member 3)
- TUFT1 (tuftelin 1)
- UGDH (UDP-glucose 6-dehydrogenase)
- VCAM1 (vascular cell adhesion molecule 1)
- XBP1 (X-box binding protein 1)
- ZFP36 (ZFP36 zinc finger CCCH-type)

Decreased expression (51):
AHSG ALDH3A2 APOA2 ASCL1 AZGP1 BCHE BEX1 CA12 CCND1 CPB1 CPE CST3 CTSB CX3CR1 DIRAS3 DKK1 DLK1 DNAJC12 DUOX2 ESR1 F13A1 FCGBP GLUL GSTM3 HPGD
IGFBP1 IKZF1 ITGA4 LAMP5 LRRC17 LRRN3 LTBP1 MEIS1 MLPH MYBL1 NCAM1 PCP4 PDE10A PDE8B PEG3 PF4 PXDN RBP1 S100A8 SDC2 SORBS1 STC1 TCF4 TFF1 TMEM158
TNNT1

Gene list: BRD-K28296557_Akt inhibitor IV_OV7_6.0_h_10.0_um
